# CRCGN015_MCF10A.WT.HP_24H:M05

Organism: Homo sapiens
Source: Harmonizome dataset Carcinogenome Chemical Perturbation Carcinogenicity Signatures
Set type: small molecule perturbation
Association: gene-small molecule perturbation associations by differential expression of gene following small molecule perturbation
Measurement: gene expression by L1000 assay

dimethyl hydrogen phosphite 33.43 um perturbation at 24 h in MCF10A.WT.HP (Carcinogenome)

Increased expression (11):
SPAG4, PPARG, SLC37A4, ADO, MNAT1, EIF4EBP1, CEBPD, PMAIP1, TRAPPC4, SOCS2, PLSCR3

Decreased expression (11):
TES, DHRS7, GDF15, SCYL3, RNF167, PSIP1, VDAC1, CEBPZ, CANT1, STAT1, GADD45B
